CPC012 PC3 6H-t542500-10.0
Homo sapiens, Enrichr library LINCS L1000 Chem Pert

Set type: genes differentially expressed after treatment with a drug or compound
Resource: https://clue.io/

Up-regulated or higher (106):
ABCD3 AGER APBA3 APOA1 APOC4 APOE ASGR2 ATOSB ATP8B2 B4GALT7 BCL6 BIRC3 BMP2 C11orf58 C11orf71 CAMK2B CASP1 CCDC59 CCND2 CD44 CDIPT CNOT1 CNOT8 DICER1 DNAH6
DPT DYNC1LI2 EGFL7 EID1 ENPP1 FGF14 FLAD1 G3BP2 GLO1 GPALPP1 GTF2E2 HSPA1L HSPB6 IDH3B IER3IP1 IFI44L IGF2R IGFALS ITGB3 ITGB4 ITIH4 ITPR2 JMJD7 KDM4A KERA
KIF18B KIR2DS3 KLK13 KLRK1 L1CAM LAPTM5 LETM1 LIMCH1 LOX MAP4K1 MARF1 NABP2 NPEPL1 NPFFR1 NPR2 NPY NR3C1 NR3C2 NR4A1 NR4A3 OAS2 OPTN P2RX5 PEG3 PHC1
PHKB PLGRKT PNLIPRP2 PPFIBP2 PPIA PPP2R5D PRCP PTPRF RADX REEP4 RETSAT RHOG SHTN1 SMC3 SMYD3 SRCAP ST3GAL6 TAF1A TBX10 TFCP2 TGFB2 TGFBR2 TGM2 TGM3 TM4SF1
TMEM97 UBE2C WASHC3 WNT7A WSB1 WSB2

Down-regulated or lower (178):
ABCC3 ABCD2 ACACB ACO1 ACSBG1 ACTB ACTN2 ADAM22 ADGRL4 ADORA1 ADSL AGRP AHSP AKIRIN2-AS1 ALOX5AP ALPK3 AMACR AMDHD2 ANGPTL2 ANKHD1 ANXA5 APOB APOO AQP1 AQP4
ARHGAP25 ARHGAP44 ARHGEF40 ARID3B ARIH2 ARMC8 ARPC2 ARPP19 ASB1 ASIC2 ATG12 ATP6AP2 ATP6V0A1 ATXN7L1 B3GALNT1 B3GALT1 BAD BATF BBIP1 BBS10 BHLHE40 BTG1 BTK C2CD2 C3
CAB39 CACNB1 CALM1 CASP3 CAT CD47 CD83 CDC14B CDC25B CEP131 CEP85 CGGBP1 CHIC2 CHRNG CIAO3 CLDN9 COL5A1 COL6A1 COPS7A CRISP1 CROCC CXCR4 CYLD CYP27B1 DAXX
DDT DDX4 DEGS1 DENND1C DEPDC5 DGKG DHRS2 DMAC2L DNAJA3 DNAJB5 DNALI1 DNM1 DPYSL3 DSG2 DUS1L EDA EDNRB EED EGFR EIF2B3 ELAC1 ELF5 EMC6 EML3 EVL
FAM13A FCHSD2 FDFT1 FLAD1 FLJ42627 FOXG1 FRAT1 FRAT2 FUBP1 FUT3 FUT7 GNPDA1 GOLGA2 GOSR1 GSTA1 GTPBP4 HAS1 HDGFL3 HEMK1 HFE HIF1AN HIKESHI HLA-B HROB HTATSF1
IARS2 IGF2R IQGAP1 KAT6A KHDC4 KIF14 KLF9 KLHL21 LPGAT1 MAPKAPK2 METRN MFSD1 MTERF3 MTNR1B MYO10 NNT NPRL2 NUP93 NUSAP1 PCM1 PPP1R17 PSMC6 PSMD2 PSME2 PSPH
QTMAN RAB3GAP1 RAC2 RBM6 RFC2 RHOV RXYLT1 SFN SGCB SH3BP5 SKIC2 SLC25A14 SORBS3 SPOCK3 SQOR STAT5B TCERG1 TFDP1 TIMP2 TMCO1 TSR3 WASHC5 YJU2 ZFPL1 ZNF107
ZNF160 ZNF175 ZNF586
